Organism: Homo sapiens
Source: Harmonizome dataset Tahoe Therapeutics Tahoe 100M Perturbation Atlas
Set type: drug perturbation
Association: gene-drug perturbation associations by differential expression of gene following drug perturbation
Measurement: gene expression by RNA-seq

Increased expression (100):
- HIF1A (hypoxia inducible factor 1 subunit alpha)
- NAMPT (nicotinamide phosphoribosyltransferase)
- EPS8 (EGFR pathway substrate 8, signaling adaptor)
- CXCL8 (C-X-C motif chemokine ligand 8)
- RNF145 (ring finger protein 145)
- WAC (WW domain containing adaptor with coiled-coil)
- ETNK1 (ethanolamine kinase 1)
- PPP2R2A (protein phosphatase 2 regulatory subunit Balpha)
- SOD2 (superoxide dismutase 2)
- NPM1 (nucleophosmin 1)
- RBPJ (recombination signal binding protein for immunoglobulin kappa J region)
- RTN4 (reticulon 4)
- OGA (O-GlcNAcase)
- NUP58 (nucleoporin 58)
- WDR43 (WD repeat domain 43)
- ANXA5 (annexin A5)
- TM9SF3 (transmembrane 9 superfamily member 3)
- ELL2 (elongation factor for RNA polymerase II 2)
- ERO1A (endoplasmic reticulum oxidoreductase 1 alpha)
- UBR5 (ubiquitin protein ligase E3 component n-recognin 5)
- FAT1 (FAT atypical cadherin 1)
- YME1L1 (YME1 like 1 ATPase)
- RAB8B (RAB8B, member RAS oncogene family)
- MAP4K5 (mitogen-activated protein kinase kinase kinase kinase 5)
- PSMD14 (proteasome 26S subunit, non-ATPase 14)
- VAPA (VAMP associated protein A)
- MAP3K2 (mitogen-activated protein kinase kinase kinase 2)
- NFKB1 (nuclear factor kappa B subunit 1)
- NEK7 (NIMA related kinase 7)
- TFG (trafficking from ER to golgi regulator)
- PELO (pelota mRNA surveillance and ribosome rescue factor)
- MAP4K4 (mitogen-activated protein kinase kinase kinase kinase 4)
- DHX15 (DEAH-box helicase 15)
- MARCHF6 (membrane associated ring-CH-type finger 6)
- FHIP1A (FHF complex subunit HOOK interacting protein 1A)
- APP (amyloid beta precursor protein)
- ACTR3 (actin related protein 3)
- RBM33 (RNA binding motif protein 33)
- TNPO1 (transportin 1)
- EREG (epiregulin)
- ZFAND3 (zinc finger AN1-type containing 3)
- EWSR1 (EWS RNA binding protein 1)
- ACSL3 (acyl-CoA synthetase long chain family member 3)
- UGCG (UDP-glucose ceramide glucosyltransferase)
- PLEKHB2 (pleckstrin homology domain containing B2)
- WDR45B (WD repeat domain 45B)
- RLF (RLF zinc finger)
- WTAP (WT1 associated protein)
- TENT2 (terminal nucleotidyltransferase 2)
- SMG7 (SMG7 nonsense mediated mRNA decay factor)
- PRRC2C (proline rich coiled-coil 2C)
- CTNND1 (catenin delta 1)
- GOLGA4 (golgin A4)
- TMEM156 (transmembrane protein 156)
- B4GALT5 (beta-1,4-galactosyltransferase 5)
- USP3 (ubiquitin specific peptidase 3)
- LRRFIP2 (LRR binding FLII interacting protein 2)
- CAB39 (calcium binding protein 39)
- HNRNPU (heterogeneous nuclear ribonucleoprotein U)
- SMOX (spermine oxidase)
- SCAF11 (SR-related CTD associated factor 11)
- UBE2K (ubiquitin conjugating enzyme E2 K)
- CCNT2 (cyclin T2)
- RHEB (Ras homolog, mTORC1 binding)
- UBE2D3 (ubiquitin conjugating enzyme E2 D3)
- MNAT1 (MNAT1 component of CDK activating kinase)
- RASSF8 (Ras association domain family member 8)
- ITGB1 (integrin subunit beta 1)
- PCBP2 (poly(rC) binding protein 2)
- FIP1L1 (factor interacting with PAPOLA and CPSF1)
- XPO1 (exportin 1)
- ELF2 (E74 like ETS transcription factor 2)
- PNN (pinin, desmosome associated protein)
- KHDC4 (KH domain containing 4, pre-mRNA splicing factor)
- HNRNPH1 (heterogeneous nuclear ribonucleoprotein H1)
- PALS1 (protein associated with LIN7 1, MAGUK p55 family member)
- NIPBL (NIPBL cohesin loading factor)
- LYN (LYN proto-oncogene, Src family tyrosine kinase)
- MIS18BP1 (MIS18 binding protein 1)
- SUCO (SUN domain containing ossification factor)
- RAD21 (RAD21 cohesin complex component)
- DENND5B (DENN domain containing 5B)
- CLINT1 (clathrin interactor 1)
- NRIP1 (nuclear receptor interacting protein 1)
- SPOPL (speckle type BTB/POZ protein like)
- CORO1C (coronin 1C)
- RANBP2 (RAN binding protein 2)
- TBC1D8 (TBC1 domain family member 8)
- HNRNPA1 (heterogeneous nuclear ribonucleoprotein A1)
- FGFR1OP2 (FGFR1 oncogene partner 2)
- ZNF292 (zinc finger protein 292)
- SPTBN1 (spectrin beta, non-erythrocytic 1)
- SEC23A (SEC23 homolog A, COPII component)
- FXR1 (FMR1 autosomal homolog 1)
- ZFR (zinc finger RNA binding protein)
- G3BP1 (G3BP stress granule assembly factor 1)
- SINHCAF (SIN3-HDAC complex associated factor)
- FOXJ3 (forkhead box J3)
- VMP1 (vacuole membrane protein 1)
- RAB18 (RAB18, member RAS oncogene family)

Decreased expression (100):
NRG1 FN1 GAPDH HSP90B1 NDRG1 HMGA2 EFNA5 PTMA GLIS3 P4HB ASPH SYT1 KCNMA1 STC2 FTL RAI14 MRPS6 TMSB10 VIM PHLDA1 LMNA ZSWIM6 GRB10 P4HA1 SLC5A3
SQSTM1 PDE4D GBE1 CD55 MBD5 ERRFI1 LIMCH1 ZFP36L1 HILPDA ABL2 MT2A KCNQ5 LOC102724023 INTS6 FOSB FOS SOX4 TRIO LOXL2 IGFBP3 PLIN2 IFI27 AEBP2 ENO2 S100A10
TBC1D22A AKAP12 GNAS EZR PLCB1 S100A6 HSPA5 FLNB MAML2 PLOD2 TNS3 HERC4 LOC112694756 ZBTB20 APBB2 PRKCA ITGA1 TANC2 ATXN1 RAD51B EGFR ACTG1 TAS2R14 RPL35A ZC3HAV1
HIPK2 TPT1 CTBP2 SLC35F3 RPS6 SLC2A3 RASAL2 DDX60 EMP1 TSC22D1 PDIA3 CUX1 RANBP17 RPL31 RNF213 VEGFC GNPDA1 TGFB1 HMGA1 DNAH5 USP34 SPDYA SLC38A2 SEC31A HDLBP

Set: Asciminib_SW 900
Asciminib perturbation in SW 900 cell line (Tahoe Therapeutics)
